Organism: Homo sapiens
Source: CM4AI KOLF21J CRISPRi Gene Perturbation Atlas, Harmonizome

Up-regulated genes (205):
NPFFR1, MUC20, OR2H1, TTI2, STAP1, SLC22A2, EVPL, C16orf78, SLC22A11, CFB, LOC122526780, SLC6A4, KCNJ4, CD274, SPTSSA, CD36, SCPPPQ1, TTYH3, OR2AG1, SACK1A, NCF4, CAMK4, IFIT3, CCDC83, PLPP4,
PIRT, GPR78, TACC1, CDHR5, CCL25, KCNK4, CSNK2A3, PCDHGA11, IL10RA, ADGRF5, APOC4, E2F7, OR2AJ1, FAM221B, WDR26, CHADL, HEATR9, CLDN24, PLIN1, AQP2, PMP2, IRX5, TEX53, SPDYC, NPR3,
FABP4, GRAMD2B, CFAP206, PMEPA1, PDK4, SLC22A10, KLF2, MRLN, ITLN1, POU3F1, OR51B5, OXSR1, PSG9, LITAFD, PAX9, SLC6A18, SLITRK1, PCDHGA3, CLEC4D, ANKRD40CL, HMX1, OR7D2, KCNE4, KNDC1, ZNF354A,
MLC1, MOV10L1, IL33, CARD16, SPACA5, TRIM49C, TOX3, TDRD6, ADAM18, EXOC4, VPS37A, CPNE3, PAPOLB, PPP1R2B, GPR35, SCUBE3, GRAP, CABP5, GOLGA6L7, OIT3, KRTAP5-10, SNAPC4, CTAGE9, FOXN3, CACNG3,
F2, ZNF728, SLAMF1, TEX19, GAS2L2, NKX2-6, RPTOR, EIPR1, FMOD, PAK3, COL22A1, MIER3, C3orf80, AGRN, IRF4, LHX5, TMPRSS7, SLAMF8, CPEB1, ANXA4, PSMD11, SELENOW, NANOS2, ABTB1, DHRS1,
PRODH, ERLN, FGF9, NR5A1, ATOH8, SERAC1, KBTBD4, CELF6, GJD2, ALOX15, MUSK, ADGRF4, LRCOL1, CMTM5, C18orf63, ICAM2, ARL4C, GCOM1, SLC46A3, TAS2R10, CYP2E1, TIMELESS, RLBP1, OTOS, MEGF8,
POU4F3, FAM124A, CIBAR2, OOSP3, KL, AVPR1A, SRARP, B3GNT9, SEPHS1, FBXO11, NRN1, C1QTNF8, FGF5, SPACA3, PRR3, GALP, EXOC3L4, FOXD4, MAP3K19, MYCBPAP, ANKRD20A1, CACNA1D, GPATCH1, RPE65, GADL1,
GUCY2D, ATP13A5, KHDC3L, PCDHB10, RTL9, RYBP, NANOS3, RHOXF2, POTEF, SPATA3, FGD2, CSF2RA, BTNL2, MBD3L3, CLEC20A, MAS1, CBLIF, NCK2, WDR70, AMPD1, AMOTL2, KLF16, FAIM2, MARCHF8, SPRR1B,
SFTPD, IL16, COL15A1, TBX10, GNAT3

Silenced gene: H3C3
